# Ligustrazine_NCI-H2122

Organism: Homo sapiens
Source: Harmonizome dataset Tahoe Therapeutics Tahoe 100M Perturbation Atlas
Set type: drug perturbation
Association: gene-drug perturbation associations by differential expression of gene following drug perturbation
Measurement: gene expression by RNA-seq

Ligustrazine perturbation in NCI-H2122 cell line (Tahoe Therapeutics)

Increased expression (100):
- ASPH (aspartate beta-hydroxylase)
- PDE4D (phosphodiesterase 4D)
- TPT1 (tumor protein, translationally-controlled 1)
- ATP2C2 (ATPase secretory pathway Ca2+ transporting 2)
- TOP1 (DNA topoisomerase I)
- ERO1A (endoplasmic reticulum oxidoreductase 1 alpha)
- RPL26 (ribosomal protein L26)
- EIF1 (eukaryotic translation initiation factor 1)
- SAMD4A (sterile alpha motif domain containing 4A)
- HERC4 (HECT and RLD domain containing E3 ubiquitin protein ligase 4)
- PRKCA (protein kinase C alpha)
- DSCAM (DS cell adhesion molecule)
- AGAP1 (ArfGAP with GTPase domain, ankyrin repeat and PH domain 1)
- NPM1 (nucleophosmin 1)
- EIF3A (eukaryotic translation initiation factor 3 subunit A)
- ITGB1 (integrin subunit beta 1)
- NFAT5 (nuclear factor of activated T cells 5)
- HSP90AB1 (heat shock protein 90 alpha family class B member 1)
- RPS24 (ribosomal protein S24)
- CXCL8 (C-X-C motif chemokine ligand 8)
- FAM13A (family with sequence similarity 13 member A)
- PRRC2C (proline rich coiled-coil 2C)
- RPS8 (ribosomal protein S8)
- AREG (amphiregulin)
- HSP90B1 (heat shock protein 90 beta family member 1)
- BNIP3L (BCL2 interacting protein 3 like)
- RPL12 (ribosomal protein L12)
- VMP1 (vacuole membrane protein 1)
- RSF1 (remodeling and spacing factor 1)
- ATRX (ATRX chromatin remodeler)
- EIF4A1 (eukaryotic translation initiation factor 4A1)
- CSNK1A1 (casein kinase 1 alpha 1)
- ERRFI1 (ERBB receptor feedback inhibitor 1)
- DDX1 (DEAD-box helicase 1)
- SLC38A1 (solute carrier family 38 member 1)
- PDLIM5 (PDZ and LIM domain 5)
- PRKRIP1 (PRKR interacting protein 1)
- FRY (FRY microtubule binding protein)
- MGAT5 (alpha-1,6-mannosylglycoprotein 6-beta-N-acetylglucosaminyltransferase)
- TBC1D22A (TBC1 domain family member 22A)
- SLTM (SAFB like transcription modulator)
- ARIH1 (ariadne RBR E3 ubiquitin protein ligase 1)
- DOCK5 (dedicator of cytokinesis 5)
- DCBLD2 (discoidin, CUB and LCCL domain containing 2)
- ROBO2 (roundabout guidance receptor 2)
- ZFAND3 (zinc finger AN1-type containing 3)
- MACC1 (MET transcriptional regulator MACC1)
- CLTC (clathrin heavy chain)
- YWHAE (tyrosine 3-monooxygenase/tryptophan 5-monooxygenase activation protein epsilon)
- CANX (calnexin)
- HNRNPA1 (heterogeneous nuclear ribonucleoprotein A1)
- MCL1 (MCL1 apoptosis regulator, BCL2 family member)
- BZW1 (basic leucine zipper and W2 domains 1)
- EIF5B (eukaryotic translation initiation factor 5B)
- CDC42BPA (CDC42 binding protein kinase alpha)
- ATOSA (atos homolog A)
- MATR3 (matrin 3)
- BACE2 (beta-secretase 2)
- RPS12 (ribosomal protein S12)
- GPRC5A (G protein-coupled receptor class C group 5 member A)
- NOP58 (NOP58 ribonucleoprotein)
- SIK3 (SIK family kinase 3)
- RPL35A (ribosomal protein L35a)
- ERC1 (ELKS/RAB6-interacting/CAST family member 1)
- ZSWIM6 (zinc finger SWIM-type containing 6)
- UBR5 (ubiquitin protein ligase E3 component n-recognin 5)
- KPNB1 (karyopherin subunit beta 1)
- RPL19 (ribosomal protein L19)
- CYTH1 (cytohesin 1)
- EVI5 (ecotropic viral integration site 5)
- NKD1 (NKD inhibitor of Wnt signaling pathway 1)
- RREB1 (ras responsive element binding protein 1)
- TXNIP (thioredoxin interacting protein)
- AKT3 (AKT serine/threonine kinase 3)
- WWC2 (WW and C2 domain containing 2)
- TM4SF1 (transmembrane 4 L six family member 1)
- PRKAR1A (protein kinase cAMP-dependent type I regulatory subunit alpha)
- HOOK2 (hook microtubule tethering protein 2)
- TXNRD1 (thioredoxin reductase 1)
- CENPF (centromere protein F)
- PITPNC1 (phosphatidylinositol transfer protein cytoplasmic 1)
- LUC7L3 (LUC7 like 3 pre-mRNA splicing factor)
- GOLGA4 (golgin A4)
- SND1 (staphylococcal nuclease and tudor domain containing 1)
- CUL3 (cullin 3)
- LRRFIP1 (LRR binding FLII interacting protein 1)
- UBXN7 (UBX domain protein 7)
- ERC2 (ELKS/RAB6-interacting/CAST family member 2)
- GMDS (GDP-mannose 4,6-dehydratase)
- CSDE1 (cold shock domain containing E1)
- FTH1 (ferritin heavy chain 1)
- PHLDA1 (pleckstrin homology like domain family A member 1)
- RAB7A (RAB7A, member RAS oncogene family)
- YBX3 (Y-box binding protein 3)
- CA12 (carbonic anhydrase 12)
- USP34 (ubiquitin specific peptidase 34)
- BIRC6 (baculoviral IAP repeat containing 6)
- RPS3 (ribosomal protein S3)
- CD55 (CD55 molecule (Cromer blood group))
- DST (dystonin)

Decreased expression (100):
IGF2 FN1 GAPDH IGFBP3 SERPINA1 MAP4K4 NAV2 FLNB SERPINE1 POTEF FNDC3B S100A10 ZC3HAV1 CD109 SPAG9 TNIP1 FBF1 SSBP2 B2M SPARC LDHA TBL1XR1 S100A6 UBE2B C3
ZFP36L1 SPTBN1 SLC25A37 ITCH FOXO3 RBPJ SSH2 USP9X ATP11B SLC39A11 OGA LCORL ROBO1 MYO1E BHLHE40 SMURF1 PDE10A SETD5 ZNF638 ALCAM ANKRD10 HNRNPH1 SVIL SEPTIN11 YAP1
STC1 GBE1 CALR EML4 ABCA1 AP3B1 PSD3 FTL TMSB10 ARHGAP12 HSPA5 PPP1R2 UBE2G1 RPS15 CFDP1 DLG1 KIF13A HIF1A SLC25A36 DARS1 FHIP1A RAB1A TAX1BP1 HLA-B ROCK1
RBMS3 ZEB1 LRRFIP2 EWSR1 GFPT1 PTPRM MBNL1 NALF1 TM9SF3 NFKB1 LOXL2 AKAP9 RAB10 NEDD4L ELF2 PABPC1 SETD2 PERP FBXO11 USP3 UGCG EIF4G2 KDM5B REV3L CAPZA1
